# Waldenstrom Macroglobulinemia UMLS CUI-C0024419 human GSE6691 sample 785

Organism: Homo sapiens
Source: Enrichr library Disease Perturbations from GEO
Set type: genes differentially expressed in disease samples or models against controls
Resource: http://www.ncbi.nlm.nih.gov/geo/

Up-regulated or higher (393):
ABCD3, ABHD10, ACADM, ACTR3, ACTR6, ADM, ADNP, AGPAT5, AHSA1, ALAS1, ANKHD1-EIF4EBP3, ANP32A, ANP32B, ANXA1, AP5M1, APEX1, ARHGAP15, ARHGDIB, ARHGEF3, ARHGEF6, ARL6IP1, ARPC3, ARPC5, ATF1, ATP10D,
ATP1B3, ATP5PB, ATP6V0B, AZU1, BANK1, BANP, BASP1, BEX1, BEX3, BST2, BTF3, BUB3, C11orf58, C1QBP, C2CD5, C6orf62, CAB39, CARMIL1, CAT, CCDC47, CCNG1, CCR10, CCT6A, CD302, CD52,
CD69, CD79A, CD79B, CD9, CDC20, CEACAM6, CEACAM8, CEBPD, CEPT1, CETN3, CFAP20, CHMP7, CHPT1, CHST15, CKS2, CLC, CLEC11A, CLK2, CLNS1A, CNIH1, COPB2, COPS4, COX6B1, COXFA4, CPA3,
CRLF3, CRYBG1, CRYZ, CSNK2A2, CST7, CSTA, CTR9, CTSC, CTSG, CXCR4, CYBA, DAD1, DCK, DCP2, DDB2, DDOST, DDX3Y, DDX41, DDX46, DEFA3, DEFA4, DEK, DHTKD1, DHX16, DIPK1A,
DMXL1, DNAJB1, DNAJC7, DNMT1, DPAGT1, DPP8, DPYSL2, DROSHA, DUSP22, DUSP6, DYNLL1, ECHS1, EFR3A, EIF1AY, EIF3E, EIF3G, ELANE, ERH, ESD, EVI2A, EXOSC8, FABP5, FAM13B, FASTKD1, FCER1A,
FCMR, FDFT1, FGL2, FIS1, FKBP3, FNBP4, FNDC3B, FRG1, FUCA1, FUT8, GABARAPL2, GALNT1, GALNT2, GAR1, GLOD4, GLYR1, GMFG, GMNN, GOLGA5, GOLPH3L, GPER1, GPI, GPR183, GPX7, GSAP,
GSDMD, GSTO1, HADHB, HAT1, HBA1, HBB, HBD, HDAC1, HDC, HEXB, HLA-DMA, HLA-DPA1, HLA-DPB1, HLA-DQB1, HLA-DRA, HLA-DRB1, HLA-DRB5, HMGB2, HNRNPA0, HNRNPA2B1, HNRNPAB, HNRNPH3, HNRNPR, HPRT1, HPS5,
HSD17B10, HSD17B11, HSD17B4, HSPA1A, HSPA1B, IDH1, IGFLR1, IL17RB, ILF2, IMMT, IMPDH2, INSIG2, INTS8, ITGAE, ITGB2, ITGB3BP, KARS1, KDM5D, KIT, KMT5B, KYAT3, LAPTM5, LBH, LBR, LCMT1,
LDHB, LGALS1, LINC00623, LMO2, LOC100133583, LOC100507328, LRPAP1, LSM7, LTA4H, LUC7L3, LYZ, MAGOH, MAN2B1, MARF1, MBD4, MCM5, MCM6, MCTS1, MED28, METTL3, MFSD1, MKKS, MNDA, MORC3, MPO,
MRPL16, MS4A3, MTHFD1, MYB, NAGK, NARS1, NBR1, NCOA4, NDUFA13, NDUFA8, NDUFB5, NDUFC1, NEMF, NFU1, NIT2, NKG7, NMI, NOC3L, NOP56, NOSIP, NPM1, NUCB2, NUCKS1, NUP37, OLA1,
PACSIN2, PAN2, PAX5, PAXIP1, PCMT1, PCNA, PDCD6IP, PFN1, PGM1, PIKFYVE, PJA1, PKIG, PLAC8, PNOC, PNRC2, PPP1CA, PPP1CC, PPP2R3C, PPT1, PRDX1, PRG2, PRIM1, PRKCB, PRPF8, PRPS2,
PRSS1, PRTN3, PSMA3, PSMA4, PSMA6, PSMB10, PSMB8, PSMC6, PTDSS1, PTPRC, PTTG1IP, PUDP, PYCARD, QARS, RAB8A, RABAC1, RAN, RBM15, RBM4, RBMX, RDH14, RESF1, REV1, RNASE2, RNASE2CP,
RNASE3, RPA1, RPL13AP6, RPL23, RPL36AL, RPL8, RPS4Y1, RRAS2, RRM2, RWDD1, SCP2, SCRN1, SDF2L1, SEC31A, SEC61G, SELENOF, SELL, SEPHS2, SERPINB1, SET, SFPQ, SH3BGRL, SHOC2, SLBP, SLC25A5,
SLC33A1, SLC38A2, SLIRP, SMURF2, SNRPD3, SP140, SP3, SRGN, SRP54, SRSF9, STAP1, STK26, SWAP70, SYK, SYNE2, TAF11, TAF5, TAF7, TALDO1, TARP, TARS1, TBCA, TDP2, TENT5A, TFRC,
THOC7, THYN1, TM9SF2, TMEM41B, TMEM50B, TNFAIP8, TNS3, TOP2B, TOPBP1, TRMT112, TRMT5, TSNAX, TSPAN13, TTC27, TUBB, TXNDC9, TXNL1, TYMS, UBA3, UBE4A, UBR7, UCHL3, UGP2, UQCRC2, UXT,
VAMP8, VBP1, VDAC2, VPS26A, VPS51, VRK1, WDR12, XPO1, XRCC5, YBX1, ZBED5, ZC3H4, ZMPSTE24, ZNF107, ZNF146, ZNF232, ZNF804A, ZNF91

Down-regulated or lower (207):
A1CF, A4GALT, ABLIM3, ACVR2A, ADGRE5, ANXA2P2, APLP1, APOBEC3B, ARID5B, ATF3, ATF6, AZGP1, BCL7B, BLOC1S5, BMI1, BTBD3, CA9, CAV1, CBX6, CC2D2B, CCL3, CCNL1, CCNP, CD3E, CD5,
CDKN1A, CHST5, CLEC2B, CPN2, CSF2RB, CST3, CTNNA3, CXCL12, CXCL9, CYAT1, CYP4F12, DHRS1, DHRS9, DIP2A, DNAAF1, DNAJA4, DSPP, DUSP11, EDN1, ERV3-2, EXD2, F7, FAM110B, FAM171A1, FANCC,
FMO4, FOLR1, FOXO3, FSCN3, G0S2, GABARAPL3, GADD45A, GDI1, GEMIN7, GLDC, GPRC5D, GSTM1, GSTM2, GUCY1A1, H2AC18, H2AC6, H2BC21, H2BC8, HAUS2, HECA, HLA-A, HLA-B, HLA-C, HOXC8, HSP90B1,
HSPB1, HYAL1, ID2B, IER3, IER5, IFNGR1, IGHA2, IGHG2, IGHG4, IGHM, IGHV4-59, IGK, IGKC, IGL, IGLC7, IGLJ3, IGLL3P, IGLV1-40, IGLV1-44, IGLV2-11, IGLV2-23, IGLV@, IL2RG, IRF1, ISCU,
KCNF1, KIR2DL5A, KLF4, KLF6, KLF7, KLHL28, LGALS3, LGALSL, LILRB3, LOC100287515, LOC652493, LPIN1, LRRC61, LTBP2, MAFF, MAPK8, MEIS2, MLIP, MMP9, MRPL28, MRPL52, NAMPT, NDNF, NFKBIA, NNAT,
NUAK2, OPHN1, OR52A1, OR7A5, OR7C2, OVGP1, PARM1, PELI1, PF4, PFN2, PLAAT3, PLCD1, PLEKHF2, PLTP, PPBP, PRDM1, PRELID3A, PRPH, PSORS1C2, PTCD2, PTGES2, PXDC1, QPCT, RAB11FIP1, RAP1B,
RASGRP3, RGPD5, RGPD8, RHOB, RND3, RORA, RRAGD, RTN4, S100A10, SALL2, SCD5, SCN10A, SDC1, SELPLG, SGK1, SH2B2, SH3GL1, SIRT2, SLAMF1, SLC12A5, SLC17A4, SLC17A7, SLC47A1, SLC66A1, SMAGP,
SMARCD1, SPRING1, SSBP3, SSX2, STAB2, SUSD4, SYN1, TET3, TIMP1, TJP1, TNFAIP3, TPM4, TRIB1, TRIM25, TUFT1, UCHL1, USP3, USP32P2, USP6, VCPKMT, VIM, VPS37B, WNT11, WSCD1, XIST,
YBX2, YPEL5, ZBTB43, ZC3H12A, ZFP36, ZNF408, ZNF721

Study: GSE6691
